Organism: Homo sapiens
Source: Harmonizome dataset Tahoe Therapeutics Tahoe 100M Perturbation Atlas
Set type: drug perturbation
Association: gene-drug perturbation associations by differential expression of gene following drug perturbation
Measurement: gene expression by RNA-seq

Increased expression (100):
- RAD51B (RAD51 paralog B)
- TPM3 (tropomyosin 3)
- HSP90AB1 (heat shock protein 90 alpha family class B member 1)
- EEF2 (eukaryotic translation elongation factor 2)
- IMMP2L (inner mitochondrial membrane peptidase subunit 2)
- CSDE1 (cold shock domain containing E1)
- CCNL1 (cyclin L1)
- SNRNP200 (small nuclear ribonucleoprotein U5 subunit 200)
- POLR2B (RNA polymerase II subunit B)
- TRIO (trio Rho guanine nucleotide exchange factor)
- PABPC1 (poly(A) binding protein cytoplasmic 1)
- HIVEP2 (HIVEP zinc finger 2)
- MARCHF4 (membrane associated ring-CH-type finger 4)
- LRPPRC (leucine rich pentatricopeptide repeat containing)
- PTK2 (protein tyrosine kinase 2)
- COPA (coat protein complex I subunit alpha)
- UBR4 (ubiquitin protein ligase E3 component n-recognin 4)
- ANO6 (anoctamin 6)
- SFPQ (splicing factor proline and glutamine rich)
- TBC1D5 (TBC1 domain family member 5)
- WNK1 (WNK lysine deficient protein kinase 1)
- KPNA4 (karyopherin subunit alpha 4)
- PPP6R3 (protein phosphatase 6 regulatory subunit 3)
- PDE4D (phosphodiesterase 4D)
- DNAJC5 (DnaJ heat shock protein family (Hsp40) member C5)
- EIF4B (eukaryotic translation initiation factor 4B)
- ANXA5 (annexin A5)
- NUP153 (nucleoporin 153)
- ERC1 (ELKS/RAB6-interacting/CAST family member 1)
- WDR43 (WD repeat domain 43)
- POLR2A (RNA polymerase II subunit A)
- UBQLN1 (ubiquilin 1)
- NCKAP1 (NCK associated protein 1)
- SMCHD1 (structural maintenance of chromosomes flexible hinge domain containing 1)
- VPS13B (vacuolar protein sorting 13 homolog B)
- NUP58 (nucleoporin 58)
- EEF1A1 (eukaryotic translation elongation factor 1 alpha 1)
- NCAPG2 (non-SMC condensin II complex subunit G2)
- DENND1A (DENN domain containing 1A)
- DOCK5 (dedicator of cytokinesis 5)
- UAP1 (UDP-N-acetylglucosamine pyrophosphorylase 1)
- PNN (pinin, desmosome associated protein)
- GNAI3 (G protein subunit alpha i3)
- BRD2 (bromodomain containing 2)
- PTEN (phosphatase and tensin homolog)
- FAF1 (Fas associated factor 1)
- RNGTT (RNA guanylyltransferase and 5'-phosphatase)
- CAMTA1 (calmodulin binding transcription activator 1)
- ZFC3H1 (zinc finger C3H1-type containing)
- ERRFI1 (ERBB receptor feedback inhibitor 1)
- FKBP4 (FKBP prolyl isomerase 4)
- KCNQ5 (potassium voltage-gated channel subfamily Q member 5)
- BCLAF1 (BCL2 associated transcription factor 1)
- UBAP2L (ubiquitin associated protein 2 like)
- HNRNPA2B1 (heterogeneous nuclear ribonucleoprotein A2/B1)
- SUCO (SUN domain containing ossification factor)
- DIAPH1 (diaphanous related formin 1)
- OGT (O-linked N-acetylglucosamine (GlcNAc) transferase)
- DHX15 (DEAH-box helicase 15)
- CDK5RAP2 (CDK5 regulatory subunit associated protein 2)
- HSPA8 (heat shock protein family A (Hsp70) member 8)
- RAPGEF6 (Rap guanine nucleotide exchange factor 6)
- CHD7 (chromodomain helicase DNA binding protein 7)
- GRAMD1B (GRAM domain containing 1B)
- IGF2 (insulin like growth factor 2)
- NUP155 (nucleoporin 155)
- SAMD4A (sterile alpha motif domain containing 4A)
- PUM2 (pumilio RNA binding family member 2)
- ANKRD11 (ankyrin repeat domain 11)
- ATAD2 (ATPase family AAA domain containing 2)
- RUNX1 (RUNX family transcription factor 1)
- ATP1A4 (ATPase Na+/K+ transporting subunit alpha 4)
- RPL3 (ribosomal protein L3)
- DLGAP5 (DLG associated protein 5)
- ATP2A2 (ATPase sarcoplasmic/endoplasmic reticulum Ca2+ transporting 2)
- CEP192 (centrosomal protein 192)
- PHLDA1 (pleckstrin homology like domain family A member 1)
- RASAL2 (RAS protein activator like 2)
- HNRNPC (heterogeneous nuclear ribonucleoprotein C)
- LRRC59 (leucine rich repeat containing 59)
- HELZ (helicase with zinc finger)
- ATP13A3 (ATPase 13A3)
- CPSF6 (cleavage and polyadenylation specific factor 6)
- SPIDR (scaffold protein involved in DNA repair)
- PCBP2 (poly(rC) binding protein 2)
- ZZZ3 (zinc finger ZZ-type containing 3)
- SPAG5 (sperm associated antigen 5)
- EWSR1 (EWS RNA binding protein 1)
- CDK19 (cyclin dependent kinase 19)
- GMDS (GDP-mannose 4,6-dehydratase)
- SUPT3H (SPT3 homolog, SAGA and STAGA complex component)
- DDAH1 (dimethylarginine dimethylaminohydrolase 1)
- CNOT1 (CCR4-NOT transcription complex subunit 1)
- PRKDC (protein kinase, DNA-activated, catalytic subunit)
- UBR5 (ubiquitin protein ligase E3 component n-recognin 5)
- LDLRAD3 (low density lipoprotein receptor class A domain containing 3)
- KCNMA1 (potassium calcium-activated channel subfamily M alpha 1)
- TRIP12 (thyroid hormone receptor interactor 12)
- CEP250 (centrosomal protein 250)
- HUWE1 (HECT, UBA and WWE domain containing E3 ubiquitin protein ligase 1)

Decreased expression (100):
- GAPDH (glyceraldehyde-3-phosphate dehydrogenase)
- TMSB10 (thymosin beta 10)
- AKAP12 (A-kinase anchoring protein 12)
- PTMA (prothymosin alpha)
- VIM (vimentin)
- YBX3 (Y-box binding protein 3)
- RPS8 (ribosomal protein S8)
- RPL35A (ribosomal protein L35a)
- RPLP1 (ribosomal protein lateral stalk subunit P1)
- RPS21 (ribosomal protein S21)
- MT2A (metallothionein 2A)
- RPL37 (ribosomal protein L37)
- TPT1 (tumor protein, translationally-controlled 1)
- NAP1L1 (nucleosome assembly protein 1 like 1)
- RPL12 (ribosomal protein L12)
- RPS3 (ribosomal protein S3)
- RPL26 (ribosomal protein L26)
- HSPA5 (heat shock protein family A (Hsp70) member 5)
- RPL19 (ribosomal protein L19)
- TPI1 (triosephosphate isomerase 1)
- RPS27 (ribosomal protein S27)
- TFPI2 (tissue factor pathway inhibitor 2)
- RPS27A (ribosomal protein S27a)
- MYL12B (myosin light chain 12B)
- RPLP0 (ribosomal protein lateral stalk subunit P0)
- RPL37A (ribosomal protein L37a)
- RPS19 (ribosomal protein S19)
- RPL23 (ribosomal protein L23)
- RPL32 (ribosomal protein L32)
- ERO1A (endoplasmic reticulum oxidoreductase 1 alpha)
- TPM2 (tropomyosin 2)
- RPL34 (ribosomal protein L34)
- WSB1 (WD repeat and SOCS box containing 1)
- RPS15 (ribosomal protein S15)
- RPL31 (ribosomal protein L31)
- PFN1 (profilin 1)
- RPS29 (ribosomal protein S29)
- FTL (ferritin light chain)
- HSP90AA1 (heat shock protein 90 alpha family class A member 1)
- GNAS (GNAS complex locus)
- RPS4X (ribosomal protein S4 X-linked)
- EIF2AK2 (eukaryotic translation initiation factor 2 alpha kinase 2)
- RPL8 (ribosomal protein L8)
- YWHAB (tyrosine 3-monooxygenase/tryptophan 5-monooxygenase activation protein beta)
- ACTG1 (actin gamma 1)
- RPL9 (ribosomal protein L9)
- RPLP2 (ribosomal protein lateral stalk subunit P2)
- VDAC1 (voltage dependent anion channel 1)
- NUCKS1 (nuclear casein kinase and cyclin dependent kinase substrate 1)
- RPS12 (ribosomal protein S12)
- RPS6 (ribosomal protein S6)
- CAVIN1 (caveolae associated protein 1)
- RPL35 (ribosomal protein L35)
- HSP90B1 (heat shock protein 90 beta family member 1)
- RPS24 (ribosomal protein S24)
- RPL36 (ribosomal protein L36)
- HLA-B (major histocompatibility complex, class I, B)
- RACK1 (receptor for activated C kinase 1)
- AHNAK (AHNAK nucleoprotein)
- IFI6 (interferon alpha inducible protein 6)
- EIF1 (eukaryotic translation initiation factor 1)
- RPL11 (ribosomal protein L11)
- EIF4A1 (eukaryotic translation initiation factor 4A1)
- UBB (ubiquitin B)
- RPS23 (ribosomal protein S23)
- STC1 (stanniocalcin 1)
- RPL13A (ribosomal protein L13a)
- RPL5 (ribosomal protein L5)
- ATP5F1E (ATP synthase F1 subunit epsilon)
- S100A10 (S100 calcium binding protein A10)
- COPB2 (coat protein complex I subunit beta 2)
- PHF20 (PHD finger protein 20)
- S100A6 (S100 calcium binding protein A6)
- PGK1 (phosphoglycerate kinase 1)
- NCOA7 (nuclear receptor coactivator 7)
- RPS10 (ribosomal protein S10)
- DNAJA1 (DnaJ heat shock protein family (Hsp40) member A1)
- KTN1 (kinectin 1)
- RPL17-C18orf32 (RPL17-C18orf32 readthrough)
- RPL28 (ribosomal protein L28)
- RPL38 (ribosomal protein L38)
- ZMYND8 (zinc finger MYND-type containing 8)
- RPS16 (ribosomal protein S16)
- RPS14 (ribosomal protein S14)
- S100A11 (S100 calcium binding protein A11)
- KPNB1 (karyopherin subunit beta 1)
- PSMA7 (proteasome 20S subunit alpha 7)
- H3-3B (H3.3 histone B)
- ATP1B3 (ATPase Na+/K+ transporting subunit beta 3)
- TAX1BP1 (Tax1 binding protein 1)
- RPL18 (ribosomal protein L18)
- MYL12A (myosin light chain 12A)
- RAN (RAN, member RAS oncogene family)
- HSPD1 (heat shock protein family D (Hsp60) member 1)
- PHF21A (PHD finger protein 21A)
- ARL6IP1 (ARL6 interacting reticulophagy regulator 1)
- EIF5B (eukaryotic translation initiation factor 5B)
- ARPC2 (actin related protein 2/3 complex subunit 2)
- TRIM56 (tripartite motif containing 56)
- NFE2L2 (NFE2 like bZIP transcription factor 2)

Set: Altretamine_NCI-H23
Altretamine perturbation in NCI-H23 cell line (Tahoe Therapeutics)
